Set: PPARD KO MOUSE GSE16048 CREEDSID GENE 81
Species: Mus musculus
Database: Enrichr library TF Perturbations Followed by Expression
Study: GSE16048
Set type: genes differentially expressed after knockdown, knockout, mutation or overexpression of the named gene
Resource: http://www.ncbi.nlm.nih.gov/geo/

Up-regulated or higher (276):
Cxcl5, Bcat1, Rgs1, Kcnk10, Svil, Dnah8, Hopx, Fgfr2, Tmem117, Apob, Mctp1, Mrc1, Aqp4, Enox1, Prr5l, Wipf1, Nudt10, Ovol2, St14, Socs2, Tmem169, Bhlhe40, Rasgrp1, Fmo1, Medag,
Nacc2, Synpr, Tmem255a, Cep85, Tenm4, Elmo1, Kirrel3, Chst9, Acvr1c, Atp8a1, Gpm6a, Zc3h12d, Lrrtm2, Fzd4, Entpd2, Cish, Casp1, Ifi211, Mfap3l, Tph2, St3gal5, Csf2rb, Sugct, Ptger3, Kcnj5,
Sat1, Fibin, Gadd45b, Plau, Tnfrsf9, Cradd, Plac8, Ctss, Prkar2b, Mtmr10, Sftpd, Ak4, Adm2, Plet1, Ehhadh, Stom, Trim15, Wnt5b, Fgl2, Pde8b, H2bc6, Hsd11b1, Kcne4, Abtb2, Rps6ka5,
Enpp2, Kl, Il6, Antxr1, Rab3c, Ccl3, Sytl3, Pdpn, Aldh9a1, Adgrf1, Gla, Pros1, Igsf5, Nup93, Elavl2, Usp18, Cttnbp2, H2bc18, Tmem47, Pstpip2, Ptger4, Il13ra1, Spaca1, Hilpda, Hamp,
Gem, Adm, Matn2, Cxcl2, Gpd1l, Tifa, Lacc1, Ttyh1, Slc2a13, Cpxm2, B3galnt1, Cblc, Gmppb, Brinp1, Cxcl11, F8, Neb, Igfbp3, Hcar2, Lcp1, Lcn2, Pcdhac1, Dpys, Pla2g7, Map7d2,
Id4, Pfkp, Gbp6, Tmem40, Cp, Cftr, Slc31a1, Lrch2, Oat, Insl6, Tmem178, Fbln7, Prune2, Scnn1g, Cldn2, Gad2, Ccdc146, P2ry14, Aicda, C3, Ifit2, B3galt5, Gpc6, Osbpl6, Syce2,
Mcfd2, Cldn8, Il33, Dct, Tbc1d9, Vnn3, Thbd, Crybb3, Serinc5, Sox11, Ltf, Derl3, Clec12b, Cdh17, Tph1, Slc41a2, Soat1, Rerg, Spic, Morc1, Avpi1, Srbd1, Cks1b, Mterf2, Syt10,
Tpd52l1, Ppm1e, Pfkfb4, Grhl1, Rap2b, Ifit3, B3galt1, Xdh, Crip1, Spp1, Gatm, Igfals, Retreg1, Slc6a8, Itga6, Rsph9, Dapp1, Slc39a11, Oasl2, Acod1, Kcna2, Acsf2, Apold1, Adgrg6, SAA3P,
Grem2, Wipi1, Rbp1, Penk, Fcgr4, Rph3a, Rnf150, Ppp2r2b, Palld, Zdhhc22, Ivd, Ifi44l, Slc40a1, Gpr26, Fga, Apobec1, Adarb2, Cntn3, Nebl, Atp11c, Gfra3, Icam1, Aass, Sycp3, Krt85,
Crispld2, Krtap13-1, Efna5, Vgll4, Lrrc8c, Vwa5a, C1qc, Gdf3, Tnfrsf11b, Gsdma, Adgrf5, Slc7a7, Panx1, Cthrc1, Tnfaip8, Clec1b, Plppr5, Lonrf3, Hsd3b7, C2, Sprr1a, Adora2b, Tnip1, Gdpd3, Mal2,
Lgmn, Calhm6, Rasl11b, Myo3a, Sh2d4b, Ugt1a10, Slc26a4, Il1rn, Lratd1, Hcn1, Cxcl10, Il1rap, Fam163a, Cxcl3, Aif1, Tmem207, Saa1, Sntg2, Ahnak, Zcchc12, Ccl11, Pde7b, Rsad2, Mapk4, Dipk1a,
Scn9a

Down-regulated or lower (185):
Aard, Adam32, Adgrb3, ADH1A, Adora1, Amy1, Anpep, Anxa3, Apof, Arg1, Arhgap36, Tat, Blnk, Cabp7, Cadm1, Cpb1, Cbln4, Cbs, Ccn2, Cdh22, Cel, Cela1, Cela2a, Cela3a, Cela3b,
Chd5, Chic2, Cldn11, Cldn4, Cldn6, Clps, Clu, Cntn1, Cntnap2, Col27a1, Cpa1, Cpa2, Csmd2, Ctf1, Ctrb1, Ctrc, Ctrl, Cuzd1, Dact1, Dapl1, Degs2, Dmbt1, Dusp4, Edn3, Egr1,
Emid1, Erp27, Etv1, Fap, Fev, Ffar4, Fgf2, Fhod3, Fras1, Frzb, Fxyd3, Fxyd6, Gc, Gcgr, Gcnt1, Rgs16, Ghsr, Gjb2, Gp2, Gpd2, Gria2, Gsta4, Gstm2, H1f4, H2bc21,
Hapln1, Hcar1, Hdac6, Hhex, Hspa12b, Hspb1, Hspb8, Ifitm2, Igf2, Ing2, Insrr, Itgb8, Itih4, Itpr3, Jup, Kcnh1, Kcnj12, Kcnk16, Kctd15, Khk, Klf15, Klhl13, Klk1, Krt10, Krt19,
Lancl3, Ldlrad3, Lingo3, Lix1l, Loxl2, Lrp4, Lrp5, Mansc1, Mboat1, Mgam, Mgp, Mlph, Mlxipl, Msln, Mtss2, Mybph, Myo15b, Naaladl1, Necab2, Neurl1b, Nid2, Nnat, Npas3, Nt5dc2, Nynrin,
Pappa2, Pcdhb9, Pcp4, Pcsk9, Pdia2, Pdyn, Pla2g1b, Plcxd3, Pnlip, Pnliprp1, Pnliprp2, Prom1, Prss1, Prss2, Prss3, PRSS3P1, Ptf1a, Ptprt, Qpct, Rab37, Rab6b, Reg3a, Reg3g, Rnase1, Rorc,
S100a4, S100a6, Scn1b, Sgcd, Shisa2, Slc12a7, Slc25a5, Slc26a1, Slc28a2, Slc30a8, Slc38a5, Slc4a5, Slc6a17, Slc7a2, Smoc1, Snhg3, Sowaha, Spag1, Spock1, Spsb4, St6galnac6, Sycn, Tex15, Tff2, Th,
Tmem151b, Tnr, Tox, Tspan2, Tubb4a, Ucn3, Unc5c, Vipr1, Vsnl1, Zg16
